Gene set: Salicylic acid_CFPAC-1
Species: Homo sapiens
Database: Harmonizome dataset Tahoe Therapeutics Tahoe 100M Perturbation Atlas
Description: Salicylic acid perturbation in CFPAC-1 cell line (Tahoe Therapeutics)
Set type: drug perturbation
Association: gene-drug perturbation associations by differential expression of gene following drug perturbation
Measurement: gene expression by RNA-seq

Increased expression (100):
IGFBP3, LAMB3, SAMD4A, AHNAK, MMP7, LAMA4, LMO7, LAMC2, SYNE2, DST, EFNA5, MAML2, APOL1, LPP, ZSWIM6, DTNA, FNDC3B, PLEC, AHNAK2, MYO1E, SMAD3, EXT1, SPTBN1, HLA-C, CMIP,
AKAP12, APP, TRIO, GBE1, AGAP1, ASPH, GRB10, TANC2, ABL2, HSPA5, RAD51B, HMGA2, BZW1, HIVEP2, CANX, PITPNC1, PRKCA, PHF3, HSP90B1, AKAP13, KLF5, PARP14, ATXN1, PLOD2, DYNC1H1,
ANXA2, NEDD4L, TBC1D22A, HDLBP, BACE2, TTC3, VEGFA, PPP1R15A, CAMK1D, KYNU, VMP1, UGDH, EZR, MACF1, EGFR, ARHGAP5, VCL, IGF1R, BIRC3, SGMS2, HDAC9, RUNX1, INTS6, IGF2BP2, ZMIZ1,
DOCK5, F3, FAM107B, BCAR3, ANXA1, NCKAP5, SEPTIN9, SEC31A, SEMA4B, MYH9, CP, SDC4, LASP1, EHBP1, SVIL, MYO5B, NPAS2, GOLGB1, RNF213, SMYD3, RASAL2, TPM4, TMC5, IQGAP1, UBASH3B

Decreased expression (100):
MT2A GAPDH PTMA TMSB10 MT1X NAMPT ERO1A B2M NDRG1 EIF1 HIF1A FTL RTN4 TSC22D2 ITGB1 RPL19 ACTG1 IFI27 PABPC1 HSP90AA1 WSB1 RPS6 RPLP1 RPL11 ZFP36L1
RPS8 RPS2 RBPJ PRRC2C TPT1 HMGA1 RPL9 PLAUR NPM1 NUCKS1 POTEF KMT2E SCD HSP90AB1 ISG15 TOP1 RPL23 FAM162A RPS19 RPL37A HLA-B RPLP0 PCBP2 RPS29 RPS21
RPS23 UBC TMEM165 RPL34 LY6E TFG MCTP1 UGCG RBM39 RPL35A UBE2D3 CTNND1 TOP2A FXR1 RPS24 RPL5 RBM25 VIM NFKB1 COXFA4L3 RPS12 S100A6 CCNL1 PDIA3 BRD2
DDIT4 CSTB ARL5B NUP58 PNN LAMB1 ADM LUC7L3 PTPN12 TRA2B CNRIP1 RAB6A RPS3 FOSL1 KHDRBS1 NOP58 CDCP1 RPS14 TXNIP CTNNB1 DSTN CCNI STRN3 SLC38A1 ZNF292
